Organism: Homo sapiens
Source: Enrichr library LINCS L1000 Chem Pert
Set type: genes differentially expressed after treatment with a drug or compound
Resource: https://clue.io/

Up-regulated or higher (19):
BATF, NPM1, NAXD, APC2, NPAS1, CHMP6, APBA1, CLTA, NUDT21, PKLR, EP400, ADAMTS8, NCK2, CIZ1, DRAM1, HUNK, TBC1D1, ARHGAP28, KDM3A

Down-regulated or lower (15):
ABCB6, ADCY9, ADM, AGRN, ASPM, ATP2C1, ATP6V0A1, AURKA, C2CD2, CCND3, CRYGC, DCAF13, GAPDH, PGRMC1, SKIC2

Set: CPC011 VCAP 24H-naltrindole-10.0
